CPC006 HT29 6H-ku-0063794-10.0
Homo sapiens, Enrichr library LINCS L1000 Chem Pert

Set type: genes differentially expressed after treatment with a drug or compound
Resource: https://clue.io/

Up-regulated or higher (45):
- ANK1 (ankyrin 1)
- BIRC2 (baculoviral IAP repeat containing 2)
- VAV3 (vav guanine nucleotide exchange factor 3)
- ENTREP3 (endosomal transmembrane epsin interactor 3)
- ATP6V0A1 (ATPase H+ transporting V0 subunit a1)
- DST (dystonin)
- AGK (acylglycerol kinase)
- SMC1A (structural maintenance of chromosomes 1A)
- TSKU (tsukushi, small leucine rich proteoglycan)
- CHRNG (cholinergic receptor nicotinic gamma subunit)
- CA14 (carbonic anhydrase 14)
- EI24 (EI24 autophagy associated transmembrane protein)
- MAPKBP1 (mitogen-activated protein kinase binding protein 1)
- GM2A (ganglioside GM2 activator)
- ATP2C1 (ATPase secretory pathway Ca2+ transporting 1)
- CRYZ (crystallin zeta)
- HK1 (hexokinase 1)
- ARFGEF1 (ARF guanine nucleotide exchange factor 1)
- ADCY9 (adenylate cyclase 9)
- BHLHE40 (basic helix-loop-helix family member e40)
- BCL6 (BCL6 transcription repressor)
- EBP (EBP cholestenol delta-isomerase)
- CAPN10 (calpain 10)
- ANKMY1 (ankyrin repeat and MYND domain containing 1)
- IDUA (alpha-L-iduronidase)
- POP4 (POP4 ribonuclease P/MRP subunit)
- CXCL5 (C-X-C motif chemokine ligand 5)
- CRH (corticotropin releasing hormone)
- CARMIL1 (capping protein regulator and myosin 1 linker 1)
- RAC2 (Rac family small GTPase 2)
- ELK1 (ETS transcription factor ELK1)
- FAM182B (family with sequence similarity 182 member B)
- MRPL12 (mitochondrial ribosomal protein L12)
- CACNG5 (calcium voltage-gated channel auxiliary subunit gamma 5)
- ABI2 (abl interactor 2)
- GRIK1 (glutamate ionotropic receptor kainate type subunit 1)
- EDA (ectodysplasin A)
- DHRS12 (dehydrogenase/reductase 12)
- GTF2H3 (general transcription factor IIH subunit 3)
- TP53 (tumor protein p53)
- CLEC4A (C-type lectin domain family 4 member A)
- CCND2 (cyclin D2)
- FDFT1 (farnesyl-diphosphate farnesyltransferase 1)
- GPER1 (G protein-coupled estrogen receptor 1)
- CCNA2 (cyclin A2)

Down-regulated or lower (22):
NREP BSPRY TNIP1 EED NR0B1 ABHD2 HLA-DRA HSPH1 ASS1 BDH2 CBR3 NR0B2 ACRV1 ATP6V1E1 KCNJ12 ASB4 PTPRK AGGF1 MACF1 CCDC85C AURKA NCK2
